AVL9
Homo sapiens, Harmonizome dataset CM4AI KOLF21J CRISPRi Gene Perturbation Atlas

AVL9 homolog (S. cerevisiase).  (NCBI Entrez Gene Database, 23080)

Set type: gene perturbation
Association: gene-gene perturbation associations by differential expression of gene A following perturbation of gene B
Measurement: gene expression by RNA-seq

Increased expression (317):
AOC3, CXCR4, ANKRD61, FRK, PRDM7, SYCE3, DCST2, VASN, ECEL1, CNTN3, TMPRSS4, LMNTD1, SNCB, RELN, GPR179, COLEC10, GABRQ, KLHL33, PCDHB13, GH2, FBXO39, CARD14, LRRC38, IAPP, MYH15,
MMP19, KCNK13, TMEM215, EHF, ROPN1L, C12orf42, ABI3, BAIAP3, CRYGA, CCDC198, LOXHD1, TP53TG5, GSTT2, NPM2, RTL5, PHYHIPL, GPR149, TAFA1, ACP7, LITAFD, TNFSF9, TTLL9, CFAP119, KCNIP3, TP73,
CUBN, FAM167B, NPAP1, SLC5A7, TMPRSS11D, FOLR1, IL4I1, PRICKLE4, PERM1, CD6, MYO7A, ZNF324B, OXCT1, CARD16, MAP3K7CL, TMEM217, USP50, RASSF10, GUCY2D, ZBTB42, GSTM2, LRG1, GADL1, MUSK, LYNX1,
GYPE, MITF, MBLAC1, FMO1, SCGN, SLC26A3, PI15, NOD2, OR2AJ1, FGL1, PCDHB9, FOXA2, WDR5B, FSD2, SIX3, CIROZ, ERVW-1, SULT1B1, ELFN2, HAO2, OTOS, YIPF7, AANAT, HBG2, PNLIPRP2,
DUSP2, APOBEC3F, TMPRSS6, ACSL5, GNGT2, STYXL2, STRIT1, ADAMTSL4-AS2, ANKRD42-DT, NOTCH2NLB, NHERF4, H4C15, C20orf204, FNDC11, RNF227, JAML, MATCAP2, LOC112694756, GGTA1, WDR64, ASB9, TLR2, KCNAB1, CYP3A4, OR2AT4,
LOC124900192, UROC1, FAM78A, DAO, CLDN9, CCDC17, CAPN14, USH1G, ARHGDIG, LEF1, SEMA3G, FCMR, GRAP, OR51M1, NGEF, HTR3E, OSTN, HAL, STARD6, PGA5, MTMR11, GLIPR1L2, MS4A13, GJD2, NTRK1,
CSRNP1, SLC6A13, PKDREJ, TGM4, CHP2, ACAN, GPNMB, KCNH3, CAMK2B, TREH, DNAH8, OXER1, PCDHGA7, ASCL2, PCDHGA4, DRD2, IL17B, RSPH10B, GGN, CCDC27, APOL6, FNDC9, MMP3, AKR1B15, STAB1,
BMX, ZNF132, KCNK7, TRHR, KCNK3, NACA2, CH25H, NLRC3, MAMDC4, PXT1, DAND5, KLHL41, MC5R, DUOX2, TBC1D26, OR13A1, ZMYND15, ENDOU, NR1D1, TMC3, SPACA5, SMPD3, PCSK1, PLA2G2A, HHATL,
OR13G1, TIE1, ZAP70, GALNTL5, IL2RA, NUDT18, GNG13, OR52N4, NAA11, NCCRP1, STOML1, BFSP2, SLC37A2, BOLA2, ORM2, AMN, RDH16, SPAM1, PCDHGA11, ITGA10, KLK11, ZCCHC18, CISH, TEKT5, SCNN1D,
SIGLEC10, CRHBP, RGS8, GBX1, CD27, OR4D1, TMEM31, TAGLN, NPSR1, KIRREL2, SPTSSB, CDC42BPA, MARVELD3, PES1, ST8SIA3, SCARF2, MROH8, DKKL1, GADD45B, KDM6A, ANKH, DPY19L4, VCPKMT, MCM9, MYRIP,
SAV1, SLC35D4, ROBO1, SGCD, RAB11FIP5, ZNF414, SMPD4, PHLPP1, TICRR, TANC1, IGF2BP3, SPECC1L, ANKRD16, MMP15, PLXDC2, WNK4, TDRD12, ENTPD3, EMC8, NAB1, TMEM164, SMIM17, GCDH, NLRC4, RTP1,
PFKP, ARHGAP30, LMF2, EYA3, QRICH2, UBE2F, NCAN, TMEM191C, NRG1, TPX2, TENT5B, EPHX2, MARCHF1, RALBP1, PLEKHA5, SCFD1, XPO4, CTU2, PLAGL2, SERP1, SPAST, SLC25A23, EBF1, SLU7, MORC2,
PIGX, ZBTB33, RAB40C, TENT5A, SACS, UBE2D1, USP16, FBXW11, IPO5, DCLRE1B, SMG7, FBXW4, FEN1, USP14, RBMS3, MOCS2, SLC16A7

Decreased expression (150):
PAFAH2, BNIPL, HHAT, ARSI, TOMM70, CSF1, BRINP2, BTN2A2, LCT, ARSD, SMPDL3A, SGO1, INSC, C22orf15, GMPPB, KCND1, AURKAIP1, RPS6KL1, TFF3, POU3F4, TBC1D30, PKLR, ZSCAN29, HSBP1L1, RTBDN,
PEAR1, COX8C, FAM186B, STAR, PJVK, AGT, CCDC160, TFEB, CDH22, PAQR9, SMIM47, SPMIP4, ABCB1, EMILIN3, HPCAL4, ACTL8, DLC1, XK, GJA4, UBE2A, RMDN2, AVL9, NRXN2, GABRE, TLE3,
NFYA, RPL36, ATRAID, ARF5, RPS27, COPG1, TMEM177, HDHD5, RNF149, MEMO1, TUFT1, IGSF9, NSD3, XXYLT1, RBBP7, PLAT, DHDH, PRRG3, PIK3CB, RAB11FIP1, TMTC4, SCG3, RNF157, CACNG5, NAGPA,
FASTKD5, FBRS, STAT5A, ZNF488, NDUFS7, CCDC43, RHOT2, BBS2, ZNF324, JHY, NDUFB7, RPL18, RCC1L, RAB5IF, RPS8, RPL7, IL17RC, HERC5, TMEM62, TDRP, PPIA, UTP11, FAAP20, RPL32, NUCB1,
RPL7A, CLTCL1, NOA1, SLC38A7, TMED9, RBM41, HSD11B2, MFAP3, PFDN1, CYLD, SLC16A4, COPZ1, HEXB, TZMP1, ATG4D, SEC61G, ZNRD2, ANKLE1, DNASE1L1, NRK, MBD1, MAP7D3, PFN1, ZNF708, NEK9,
CSTB, USP15, BTG2, XPA, ANKMY2, GTSE1, SCCPDH, MAPK7, HSP90AB1, VAV2, PPP1R16B, ZCCHC8, PSMB4, KLK13, SEC61A1, PDE1A, ACVR1C, SNPH, BHLHE41, UQCC2, CBR3, PURB, SLC1A2, SLC24A4, MASP2
